Gene list: Zmpste24 Endothelial Implication Hgps GSE137501 1
Species: Mus musculus
Database: Enrichr library RNAseq Automatic GEO Signatures Mouse
Study: GSE137501
Set type: genes differentially expressed between conditions of a GEO RNA-seq study

Up-regulated or higher (250):
Rasgef1b Gfra4 Isyna1 Tmem123 Cited2 E330034G19Rik Ssbp2 Isl1 Cspg5 Cyria Dtna Ust Gopc Uqcc6 Tnfaip3 Tex11 Cemip Lifr Kiz Plxnb3 Epha7 Robo2 Rab32 Lpl Tns3
Sema3d Spry4 Ccr10 Rims3 Mmp27 Gm17052 Cacnb2 Ehbp1 Tpbgl Ccl11 Mccc1 Fam241a Gnai1 Gucy1b1 Irf9 Tekt1 Ca4 Ankdd1b Ngfr Daam2 Crnkl1 Vegfc Ifih1 Napg Gm14412
RP23-145I16.3 Parp9 Cpm Tmem87b Zfhx4 Polr3k Tmigd1 Trim71 Ubxn2b Gm2026 Rgs4 Pnrc1 Abhd17c Prkg1 Enpp5 Aldh1a1 Lpar1 Gm28041 Gm14292 Cnnm2 Rpl13-ps6 Adcy1 Nxt2 Aox3 Vstm2a
Sv2c Zc2hc1a Slamf9 Ifi205 Gm2004 Tnfsf13b Maoa Syne4 Bmpr2 Hyi Ctps1 Thsd7a Cdadc1 Trp53inp1 Ifi203 Nup62cl Zfp874a Rgs2 Hmgb1-ps2 Gm5834 Zfp874b Dlec1 3110009E18Rik Utp23 Clu
Lgr4 Chmp1b Pfkfb2 Col20a1 Rtn1 Aldh8a1 AI597479 Xpnpep2 Gm43720 Lipo2 Gm11263 Rb1cc1 Pik3r1 Unc5c Dnase1l2 Gm9938 Il12b Avpr1a Birc2 Gm11249 Gm10233 AW549877 Mmp3 Zfp133-ps Lrat
Sh3bgrl Tent5a Hdac1-ps Asxl2 Zfp36 Trpm7 Ifi35 Cpz Kitl Acadsb Mab21l3 Ankrd44 Cdcp1 Clp1 BC021767 Adgrb2 Dock10 Tmem178b Gm26965 Il1r1 Zfp473 Nos1ap Usp29 Samhd1 Ly9
Cbr2 BC002163 2810039B14Rik BC023105 Gm14411 Gabre Iigp1c Lamc3 Gm10036 GM42688 Rfng Hpgd Cox6b2 Rnf17 Gm20605 Gm15454 Il1rap Gm14586 Ro60 Plekhh2 Il13ra2 Or5m9 Slpi Cfap251 Fbxo8
Samtor Fas Adgrg6 Jag2 Mast3 Stat5a Adamts5 Zbtb43 Oxnad1 Ptk6 Ptprd Bdnf Gm4045 Fyb1 Ncald Atraid Carmil1 Pnma1 Rps6-ps1 Mccc2 Sfxn2 Rdh9 Oas1g Folr2 Gm5931
Ap1g2 Ifi211 C1qtnf2 Gla Slc16a2 Eea1 Zc3h12d Gm21970 Vgll3 Rrad Gm13033 Gm12912 Zdbf2 Mef2b Col16a1 Rpl6l Plxdc2 Lysmd3 Lin52 Arhgap45 Cd302 Zbtb8os Rpl17-ps9 Adap2 Peli3
Jade2 Ms4a14 A730049H05Rik Drc1 Nell1 Phactr4 Syt1 Cd209c Gm12424 Zfp784 Fbxo36 Gm44911 Ifi27l2a Gm14399 Wdr97 Gm10323 Eif4ebp3 Gm43712 Gucy1a1 Gm11760 Il17rc Fads2 Orm1 P2ry14 Gbp2

Down-regulated or lower (250):
Cracr2b Myzap Pxn Gm12161 Gm8330 Prss16 Prkcz Bmp7 Iqgap2 Runx3 Pctp Ptpre St8sia6 Tppp Esm1 Cracd Ctnnal1 Eeig1 Cxxc5 Magi1 Fgf1 Mgll Gmfg Pdlim4 Kcnc2
Sgk3 Gm525 Cd276 Tmcc3 Anks6 Rpl9-ps6 Prox1 Tmem204 Apold1 Rab27a Csrp2 Cdh13 Sh3tc1 Nap1l5 Socs5 Il1rl1 Hoxc5 Flt4 H4c12 Ywhaq-ps3 Zbtb8b Defb1 Serinc5 Pi16 Cd8a
Meox1 Hhipl2 Gm43555 Mmrn1 Gm12254 St6galnac3 Zfp773 Arhgap8 Palmd Ltbp2 Gm10288 Gap43 Kif26a Elovl7 Pcyox1l Tbc1d4 Olfml2b Lrrc32 Prom1 Lfng Hoxd10 Htr2b Kdr Pcyt1b Tanc2
Eno1b Gm5067 Or2y7 Gm10175 Efcc1 Sms-ps Piezo2 Plvap Ston2 Clic6 Sla2 Cdh6 Cand2 Gm6838 Edn1 Septin1 Mpc1-ps Clec2e Tal1 Gm6430 Asphd2 Ago3 Ccdc3 Lnx1 Kctd12
Ackr5 Rhbdl2 Lca5l Susd4 Barx1 Tnfaip8l3 AC149090.1 Shc3 Acan Miga1 Slc7a7 Erdr1x Tspan14 Clgn Ank Prf1 Nptx2 Gm6501 Hdac1 Spx Hoxd8 Cdsn Rnf207 Gm1866 Hoxd9
Cd14 Cadps2 Tc2n Slc39a4 Lzts1 Spns2 Efna1 Nova2 Ackr2 Snca Rnf39 Fam174b Cpne7 Hmga1b Trem1 Rgs9 Flt1 GM9864 St8sia1 Gpr160 Dmtn Fam131b Gm20657 Vwf Reln
Gm17971 GM10580 Cutal Lyve1 Mc4r Pdgfb Eng Rbm44 Cdk2ap1rt Cftr Hapln4 Scn3a Wnt6 Emid1 Brinp3 Blvrb Rps10-ps2 Nudt17 Sgsm1 Sh2d5 Smpdl3b Thy1 Tspan13 Spsb4 Coch
Ndrg1 Hhex Hoxc4 Gm11847 Rcan3 Ube2ql1 Myo7a Fut4 Hmgn2-ps Crisp1 Celsr1 Depp1 Adgrg3 Ada Bik Slc16a7 Dusp9 Arap3 Tnni1 Olfm1 Tmem26 Pde2a Sfn Rap1gap Mmp25
Acy3 Cacna1e Exoc6 Angpt2 Foxd2 Gm21168 Casq1 Ccnjl Dock9 Sema6a Ermp1 Bcl11b Cacna1i Tmc8 Colgalt2 Sh3bgrl2 Tgfb1 Dennd3 Zfp521 Tagln3 Tbx1 Serinc2 Pcdhgb8 Serpinf1 Ndufs5
Gm17383 Trpc3 Acsbg3 Gm10392 Kcnma1 Map4k2 Slfn3 Serpinb11 Osbpl6 Scn5a Gvin3 Cotl1 Kcng2 Prr5 Ccnj Acsl6 Tspan11 Eya1 Fbl-ps2 Cyp4b1 Pard6g Klhl4 Lepr Kank3 Cfap57
